# Quercetin Vitro Oocytes Humans GSE157212 1

Organism: Mus musculus
Source: Enrichr library RNAseq Automatic GEO Signatures Mouse
Set type: genes differentially expressed between conditions of a GEO RNA-seq study

Up-regulated or higher (250):
Cenpn Cep44 Gm6465 Lrrtm2 Zfp120 Copb1 Dus4l Or8i2 Tm9sf2 Tmem74 D6Ertd527e Seh1l Csmd3 Atl2 Xlr3c Zfp866 Cdc42se2 Brox Tmem209 Ggta1 AW146154 Hnrnpk Eri2 Vwa8 Tada2a
Idi1 Plk2 Fsd1l Mtbp Serpini1 Or5au1 Thoc1 Tpk1 P4ha2 Ints11 Mfap3 Stt3a Hsf2bp Ndrg3 Becn1 Gtf2h3 Rnf14 Zfp954 Edem2 Pramel57 Sgo1 C2cd5 Ppt1 Spidr Psmd1
AI987944 Sec14l3 Dip2b Rpl5 Msmo1 Plppr5 Atat1 Slc43a3 Fbxw18 Gucy1a2 Oog3 Zfp677 Tbc1d31 Cnot7 Postn Gm44126 Mier3 Or52h2 Smyd3 Gpr160 Gm45062 Zfp54 Tubd1 Flacc1 Atp6ap2
Ccnb1 Zfp72 Atad1 Itgam Cep85 Gm15681 Coasy Nedd4l Spmip2 Nup93 Kpna7 Rerg Shmt1 Fastkd1 Lgals12 Lbr Gm17936 Dazap2 Gm20605 Oat Pnp Nedd1 Hnrnpc Degs1 Birc3
Sdc2 Efcab7 Idh3a Ap4e1 H3f3b Zfp735 Hspbap1 Gm18537 Gosr2 Kif18a Dctd Slc35a5 Msrb3 Pole3 Hdac8 Zfp658 Gm4353 Septin2 Ccng2 AC164084.1 Zup1 Sc5d AI597479 Oas1d Mettl15
Srp54a Ube2q2l Ints14 Cep170 Sestd1 Prrg1 Rad51ap1 Nup85 Angel2 3110001I22RIK Fbxo9 Smco2 Steap4 Sohlh2 Tmem175 Msantd5f3 Mcm7 Zfp813-ps Atp6-ps Fas Slc24a5 F2r Rrm2 Fkbp9 Msantd5f9
Akr1c14 Speer1i Duxf4 Or5p81 Ctps1 Aoah Pbk Trim59 Smu1 Abca13 Sec61a2 Chek1 Klhl22 Usp13 Cpb1 Mynn Tfb2m Wdr45b Rbm18 Dnah12 Tmx2 Bfar Orc5 Mdga2 Ormdl1
Oas1e Gm10273 Tank Lcp2 Fastkd2 Cfap74 Gsdmc3 Gm10171 Pstpip2 Abce1 Fam114a2 Snap23 Spag6l Lrrc40 Bpgm Arl15 Tmprss11a Morf4l2 Ddx4 Tpx2 Hspa14 Ackr4 Klhl28 Csde1 Mettl3
Actr6 Pnma5 GM11237 Orc1 Fignl1 Zfp472 AC123873.3 Accsl Rnft1 Slamf7 Prelid3b Pias1 Nde1 Tbc1d15 Serpinb3a Rbbp7 Tcl1 Cep15 Pramel22 Snx2 Ube2d3 Far1 Mroh2b Dsn1 Capza2
Itga9 Serinc3 Rag2 Naa16 Hps5 Ccdc47 Capza1 Arhgap20 Ap3m1 Msl3 Cd48 Zdhhc6 RP23-323L3.7 Trpc4 Or4k50 Gm12695 Retreg2 Unc13c Zfp982 Mageb16-ps2 Ppef2 Prkci Zc3h8 Pars2 Gm5281

Down-regulated or lower (249):
Gadd45gip1, Satl1, Psma7, Exosc1, Ssb, Phyhd1, Gm29216, N4bp2l2, Gm4782, B430305J03Rik, Midn, Arid5b, Gga3, Fance, Sbk3, Sacs, Srebf1, Mak16, Gm28883, Arf3, Ttc1, Pcdha12, Npepps, Lyar, Rpp38,
Zfp352, Wbp11, Ano10, Thop1, Rnf10, Dnajc21, Blnk, Oas3, Atp2b3, Gm5844, Vmn2r50, mt-Nd4l, Gm13491, Ace2, Gm42715, Prrg3, Zfp788, Dnm3, Pa2g4, Vmn2r-ps52, Gpr68, Rara, Zcrb1, Mbp, Atp6v0a4,
Tgif2-ps2, Cfap418, Ralbp1, Csnk2a1, Irak1bp1, Speer1a, Cenpq, Gm21033, 2900092C05Rik, Pgrmc2, Prodh, C1qc, Pde1b, Sart1, Timm8a2, Frmpd3, Mink1, Zmiz2, Rps15a, mt-Nd3, Clip2, Mrpl12, AC133103.5, Phf1, Enox2,
Gm2223, Itm2c, Agpat1, Intu, mt-Nd5, Epb41l4a, Ier5l, Pcdha11, Tmem97, Exoc8, Ccdc152, Csrnp1, Khdc1a, Ninl, C1qb, Thg1l, Ccdc42, Mlxipl, Tmeff2, Sf1, Atg9a, Usp49, Ppard, RP23-9C19.1, Gnl3,
Rps8, Ten1, Plxnb2, Ptger4, Unc5a, AI846148, Pdap1, Slc25a4, Asnsd1, Gm13378, Prkrip1, Kpna6, Ubxn4, mt-Co3, Cnot3, Rbm39, Snapc4, Slc12a9, Rps12-ps3, Kdm6b, Zmat2, Gm12346, Myh9, Gm15501, Hnrnpul1,
Myzap, Mkrn2os, Crcp, Phlda1, Lsm14b, Akap12, Yap1, Dcp2, Gps2, Ubqln2, Chrnd, Ccdc59, Rnf44, Cdh17, Setd1b, Klhl18, Rwdd1, Mat1a, Fam220a, Gm13237, Wdr93, Madcam1, Brsk2, Hexb, Cgnl1,
Snrnp70, Gm7336, Tcea3, Fsip1, Fam3d, Gm12586, Etf1, Dcakd, Frg1, Espn, Kdm5c, Pdcd5, Gm28438, Rpia, Ddx18, Knop1, Gm5117, Tgif2, mt-Co2, Zfp703, Ddit4, Rpl17, Lactb, Ybx3, Rilpl1,
Ctnna2, Uck2, Mrpl48, Ifitm10, Kansl3, Mrps15, Erhrt-ps, Dhx33, Fam98a, Gpr158, Tox2, Eif2b4, 2310033P09Rik, Dnajc2, Ccr4, Rbm22, Mrpl46, Cipc, Wdr12, Lama1, Kansl1, Atp6v1d, Mrpl21, Ttc7b, Pnldc1,
Fam98b, Ooep, Ube2s, Gm9758, Zfp777, Thap6, Plagl2, Parp16, Pdcd5-ps, Nfya, Slc9a3, Reep2, Pakap, Surf6, Prune1, Gm10163, Rps6kb2, GM15662, Gphr, Nudt9, Tpst2, Gm21596, Gpx3, Pced1b, Pou2f2,
Zdhhc12, Gm14324, Hip1r, Ppp1cc, Cep89, H1f4, Zbed3, Ct47, Men1, Timm44, Sav1, Gnas, Fsaf1, Zrsr2, Tspan18, Gm12918, Gm15387, Gm5809, Bspry, C1qtnf5, Fau, Cldn34d, Gm9788, Med8

Study: GSE157212
